Organism: Homo sapiens
Source: CM4AI KOLF21J CRISPRi Gene Perturbation Atlas, Harmonizome

Up-regulated genes (206):
CYP27A1, SERTM2, FPR1, SCPPPQ1, SLC10A6, SAG, RSPO1, NDP, DNAJA4, TGM4, ANKRD22, STMND1, TM4SF19, AVP, PTCHD1, ASPDH, FREM3, NR2F1, EIF4EBP3, TMPPE, CYP4A22, LAX1, DENND4B, GPR179, SLC36A2,
PTX3, SLC7A4, HYAL1, KCNK1, B4GALNT1, TSPAN32, PRR29, PROC, RBFOX1, PRIM1, NR2F6, TMOD4, ZNF705G, NOTO, NMUR2, SLC38A3, GRPEL1, OR9Q1, ACAN, SPDYE11, H3-5, ADRA1B, LRRC46, ST6GALNAC4, MAP3K7CL,
NKAPL, ANXA2R, KCNK3, ADAMDEC1, MBOAT4, GPBAR1, IL9R, PLAC1, RSAD2, TMC8, CFAP45, TMEM31, IZUMO3, TAS2R13, ABCC9, CHRD, MKNK2, BANF2, KCNA1, IL24, OR51I2, ASIC3, BARHL2, SLC26A9, ART1,
RGS9BP, LMOD1, LSM2, EMX2, MUC6, EIF1AD, TAS1R1, SLC11A1, SCG2, CENPF, KIF11, NXPE4, AKAP7, CD8A, GPR26, CMTM5, MRGPRX3, ZNF662, ADH1B, MAJIN, FAM120B, TRIM52, SYT15, GMCL2, ZAN,
C9orf57, OVOL3, FRG2C, BTNL9, IL12A, PAX7, FGF6, CD163, CCDC188, GNG5B, ERICH4, RASSF10, SLC2A13, FAM240C, LTB4R2, IL22RA1, HRCT1, GNAT3, KL, ANXA10, IGLL1, SLC45A2, KCNE1, GOLGA6L4, SSTR3,
OR51A4, LRG1, CIMIP2C, CCDC68, TMEM132C, NAPSA, ICA1L, G6PC1, TPRX1, SNAI2, TRPM5, IL6, HAVCR1, NXPH1, TMPRSS7, LOC124905976, TNFRSF18, ESPNL, CCR6, TEKT1, PTPRC, SOAT2, CDH5, OIT3, GPR39,
HTR4, ISLR2, ZC3H12A, FAM90A26, S100G, MYH1, VWA8, SSX3, TMEM176A, CHRM1, OR56B2, PTPN22, OR51E1, LTK, ACTR1B, ASB9, KAT8, PLAAT2, ITGB2, DCAF4L1, PRR20G, BEGAIN, NXPH3, RIIAD1, LRRN4,
PGBDF, ATP11B, MS4A6E, PIWIL1, FRMD7, SPG7, KCNK7, MAFK, BMX, ZC2HC1B, FUT6, TMDD1, PRPH2, ANKRD33, MAB21L1, GMIP, PLCE1, TTC29, HLA-DMB, SEPTIN14, UCP1, UQCRB, LPO, SMIM15, LEP,
KIAA1755, CSTF2, GJB1, PITX2, CDC37, ZNF445

Silenced gene: EIF4H
